# Generated Np23 Nhd13 Transgenes GSE137674 3

Organism: Mus musculus
Source: Enrichr library RNAseq Automatic GEO Signatures Mouse
Set type: genes differentially expressed between conditions of a GEO RNA-seq study

Up-regulated or higher (250):
Fcgr2b, Gpr141, S100a4, Tcirg1, Apobec1, Galnt9, Tlr2, Gmip, Colec12, Ctsb, Cd33, Nrg4, Hsd17b11, Tmsb4x, Uap1l1, Ctss, Slc2a1, Glipr1, Clec4a1, Klhl5, Tpd52, Glt1d1, Pkm, B3gnt8, Tnfrsf1b,
Fcgrt, Lst1, Pbx3, Anxa5, Clec4a3, Cyrib, Myo7a, Pirb, Lrrc25, Susd3, Tsc22d2, Mapk3, Cyba, Dnajc10, Hoxb3, Gpi1, Soat1, Pira2, Kctd20, F10, Hpgd, Calhm2, Eno1, Plp2, Hexa,
Ctsa, Msrb1, Wfdc17, Gm2a, Pik3r6, Gmfg, Capg, Galns, Arid3a, Dstn, Ctsz, Arpc1b, Il13ra1, Pld4, Tnfrsf1a, Arhgdib, Atp6v1b2, Lyz2, Rasgrf2, Bambi, Lyl1, Gsdmd, Pgd, Lrp1, Rps6ka1,
Tlr13, Pgk1, Orm1, Slc25a45, Gda, Itgb5, Depdc7, Sh3kbp1, Mapkapk3, S100a6, Laptm5, Pgam1, Npc2, Vim, Gpc1, Cotl1, Gapt, Cebpb, Septin10, Ncf2, Ncf4, Sh2b3, Slc31a2, Sh2d1b1, Lyn,
Aoah, Zyx, Vav1, Lgals1, Ifngr2, Klhl41, Glud1, Arhgap9, Naga, Ly6c2, Gyg1, Coro1a, Tsc22d3, Slc35h1, Xpc, Dnase1l1, Myo1g, Mfsd1, Ccr1, Prkcd, Casz1, Xdh, Vamp4, Sgip1, Tlr6,
Ero1a, Ubl3, Olfm1, Rogdi, Sla, Milr1, Tom1, Irf5, Cfp, Fmnl1, Anxa2, Crispld2, Rab27a, App, C130050O18Rik, Ctbs, Gsr, Rgs14, Nfil3, Csf2ra, Pkib, Tmem43, Acot1, Dglucy, Trem2,
Plod3, Septin9, Bst1, Kcne3, Lgals3, Hoxb6, Ube2w, Cd68, Twf2, Tmem38b, Plxnd1, Mmp19, Acox3, Tbc1d2, Cd14, Mefv, Slc18a1, Gpx3, Rgs19, Rbms1, Ctsh, Hpcal1, C1galt1c1, Asah1, Napsa,
Lat2, Adam15, Skap2, Ptpn6, Ralb, Ugt1a7c, Cst3, Sh3bgrl3, Chil3, Cxcr4, Ifnar2, Abcd1, Fn1, Mrpl33, Fosl2, Raet1e, Stx7, Adgre5, Tcn2, Sat1, Sgms2, Hcls1, Gpnmb, Prss16, Dusp7,
Slpi, Itgb7, Btla, Ifi30, B4galnt1, Il10rb, Man2b1, Sirpa, Tep1, AB124611, Arhgef10l, Spg21, Pla2g15, Hoxb7, Hgsnat, Nkiras2, Crybg3, Grn, Fcgr3, Fcer1g, Smpdl3a, Prdx5, Tgfbi, Rhob, Ap1s2,
Ttc12, Sirpb1c, Lin28b, Sumf1, Paqr7, Slfn2, Tnfaip8l2, Vps26c, Slc8b1, Fes, Elovl7, Nrros, Clec4a2, Card9, Lamp1, Ostf1, Cd52, Alox5ap, Chn2, Parp3, Hp, S100a11, Gstm1, Tmem156, Slc16a3

Down-regulated or lower (250):
Rab38 B3glct Fgf3 Igsf3 Spns2 Adgrl2 Mtcl2 Ighv6-3 Tjp1 Slc14a1 Chst10 Rbpms2 Fam110c Aldh1l1 Inpp4b Hook1 Aldh7a1 Casp3 Lgals3bp Ccdc8 Tgtp2 Tars3 Them7 Ighv1-18 Igkv6-14
Igkv9-120 Eda Mast4 Sytl4 Nrgn Igkc Fosb Slc45a3 Msi2 Chd3 Prss50 Gucy1a1 Lefty1 Epdr1 Dync2i1 Enpp5 Bmp1 Slc12a2 Crppa Plxna1 Rab27b Adgrg7 Sdsl Igkv4-50 Tnik
Gp5 Tmlhe Slc35d3 Sec14l2 Mdga1 Hs6st1 Col5a1 Igkj2 Ryk Aplp2 Ccne1 Dcaf12l1 Smo Igkv3-5 Itga2b Scd1 Sipa1l1 Amigo2 Pitpnm2 Gnb4 Paqr8 Sh2d4a Caprin2 Zfp2 Frmd6
Jchain Dnajc6 Cbr1 Abcb4 Ptpn14 Pm20d2 Fam234b Ppp1r9a Cracd Agtr1a Dmwd Parm1 Slc11a2 Slc22a3 Ccdc68 Mfap3l Rhobtb3 Ephx2 Slc18a2 Aig1 Ighv9-1 Vstm5 Atp6v0a4 Nfia Tut4
St8sia6 Pf4 Tfr2 Tgm2 Tet1 Pfkm Ighv1-78 Rgs1 Slc25a23 Ighv1-5 Nefh Scin Myh10 Gp9 Slc7a4 Ighv8-5 Tom1l1 Med12l Gpc4 Vwf Tceal3 Aqp9 Eng Nedd4 Usp6nl
Ighv1-55 Ca1 Ptpn13 Hpn Armcx2 Zfp521 Stard10 Tspan13 Six5 Minpp1 Mmp14 Clic4 Scml2 Pde5a Plekha8 Dock7 Spire1 Gm15725 Igkv6-25 Tmem120b Ptch1 Pbx1 Aldh1a7 Pard3b Pls1
Csrp3 Cyth3 F2rl2 Ca13 Bahcc1 Clstn1 Cdc42bpa Map9 Cnnm2 Sertm2 Nckap1 Arhgap5 Csgalnact1 Gab1 Cap2 Ctse Igkv12-89 Igkv4-53 Igkv2-112 Mmrn1 Mpl Gata2 Myct1 Nqo1 Igkv14-100
Shank3 Steap3 Prkar2b Golm2 Slco3a1 Acsl6 Lzts2 Syde2 Nwd1 Pgap4 Gm5843 Sestd1 Tgtp1 Khdrbs3 Arvcf Ces2g Igkv4-59 Ighm Robo3 Stxbp1 Adgra3 Grb10 Cttn Kit Aqp1
Nudt12 Gdpd1 Arhgef25 Prkca Arhgap10 Arhgap6 Sphk1 Klhl12 Synpo2 Ammecr1 Plaat3 Igkv8-24 Ntn4 C1qtnf12 Igkv4-63 Slc6a19 Prdm5 Tgfbr3 Cd55 Zbtb46 Igkv8-27 Ptk2 Gm4202 Zfp507 Slc6a15
Garem1 Aldh1a1 Cyp1a1 Bcl11a Ppm1l Enpp4 Mical3 Trib2 Xrcc5 Fkbp9 Gdf3 Fads2 Krabd3 Prrg4 Npas4 Mns1 Rec8 Rnf180 AI854703 Septin8 Igkv4-68 Fads1 F2r Eps8l3 Ephb6

Study: GSE137674
